Gene list: MRPL34
Species: Homo sapiens
Database: Harmonizome dataset CM4AI KOLF21J CRISPRi Gene Perturbation Atlas
Description: mitochondrial ribosomal protein L34. Mammalian mitochondrial ribosomal proteins are encoded by nuclear genes and help in protein synthesis within the mitochondrion. Mitochondrial ribosomes (mitoribosomes) consist of a small 28S subunit and a large 39S subunit. They have an estimated 75% protein to rRNA composition compared to prokaryotic ribosomes, where this ratio is reversed. Another difference between mammalian mitoribosomes and prokaryotic ribosomes is that the latter contain a 5S rRNA. Among different species, the proteins comprising the mitoribosome differ greatly in sequence, and sometimes in biochemical properties, which prevents easy recognition by sequence homology. This gene encodes a 39S subunit protein. [provided by RefSeq, Jul 2008] (NCBI Entrez Gene Database, 64981)
Set type: gene perturbation
Association: gene-gene perturbation associations by differential expression of gene A following perturbation of gene B
Measurement: gene expression by RNA-seq

Increased expression (220):
VWA5B2, DMRTC1B, GFAP, SCNN1G, GRIA2, TRPV5, ABCG4, F7, ARRDC5, C6orf58, C8orf48, GLYAT, MS4A4E, OR52H1, CTRL, LIPH, ZNF208, OR52A5, NXPH4, SUV39H1, SLC28A3, ZNF324B, CLCF1, TECTA, FGF9,
RNASE9, KRTAP12-1, SMCO3, ELL3, DSPP, DHX30, STAP1, ZNF804A, BFSP2, PCDHB6, MPL, CLCN1, ZAP70, HLA-DPA1, ABCA4, PNLDC1, ZC2HC1B, LRTM3, ANGPTL8, CYP21A2, DUSP9, CNIH4, OR6F1, SLC2A5, WNT16,
KCND3, CFAP119, MEIOSIN, MAJIN, FAM90A11, SPMAP2L, SPMIP11, SPMIP10, LOC124904411, RAMACL, LHFPL7, MUCL3, ZNF705A, GATA1, PLCXD3, NTRK2, FER1L6, TMPRSS11A, SLFN11, LAX1, NR1H4, CARD18, ATP13A4, GGT5, LOC124901872,
PRDM7, MS4A5, ZG16B, PGA5, SLC9A3, APOBEC4, CD79A, MAP1LC3C, CHRND, CD33, TDRD10, RELN, TUBA8, LRRC15, PTPN20, CCL27, ITGB7, SLC4A1, GFI1B, FNDC1, OTOP1, TAGAP, ALAS2, CD28, TEX12,
PLA1A, PPP1R14C, NPFFR1, SERINC4, ERICH6B, SLC6A12, AQP7, CLEC4G, DRD2, CRHR1, KCNS1, BCO1, CD53, IL19, LRTM2, OR6C74, RGS8, TTC29, TICAM1, ZNF835, NNMT, PSMA8, NELL1, VMO1, SLX1A,
MSANTD1, PGM5, CD101, C5orf46, ITGAL, ISLR2, CETP, CYP2C19, TMPPE, ERMN, MOS, DCT, ORM2, KCNA3, WNT10B, CNGB1, NGB, CCDC70, PXT1, DAND5, AMER2, DYNC2I1, MYL6B, PCDHB13, GSTM2,
TAC4, SLC39A10, RAB5A, PDLIM7, CHRM3, VKORC1L1, FBN3, ESYT2, RYR1, CLDN3, DNAI3, POLR1H, ZNF778, CNBD2, SIKE1, ASIC4, DCLRE1C, ENKUR, MTF2, GRIN2A, SMIM10, NRG4, CRIP2, TLR2, NMU,
GATAD1, HIBCH, ASCC3, OVOL2, ELOVL5, BNIP3, SLAIN1, NLRC5, GABRA2, CYRIA, ELOVL4, FLAD1, HIC2, APOC1, UBE2A, IMPA1, PKN1, MIGA1, STX8, ZNF625, NDUFB2, CEP83, UBE2G2, BCL2L10, ZNF136,
CD164, MOGS, COG6, VIM, NCAPH2, WDR31, SHLD2, PPP1R9B, NDUFA10, RFX1, GPR137C, NOAZFP, CLK4, SLC36A4, ACADS, ZBTB12, BCAT1, UGP2, HSD17B14, TINF2

Decreased expression (120):
- PPP4R3B (protein phosphatase 4 regulatory subunit 3B)
- HCFC2 (host cell factor C2)
- SERHL2 (serine hydrolase like 2)
- PCDHA11 (protocadherin alpha 11)
- ARSL (arylsulfatase L)
- SLC35E3 (solute carrier family 35 member E3)
- GDF6 (growth differentiation factor 6)
- KCNJ13 (potassium inwardly rectifying channel subfamily J member 13)
- PTGDR (prostaglandin D2 receptor)
- SLC22A11 (solute carrier family 22 member 11)
- MLANA (melan-A)
- MYEOV (myeloma overexpressed)
- MLN (motilin)
- SYTL3 (synaptotagmin like 3)
- THEM6 (thioesterase superfamily member 6)
- DDX47 (DEAD-box helicase 47)
- PRB3 (proline rich protein BstNI subfamily 3)
- SLC22A6 (solute carrier family 22 member 6)
- CD226 (CD226 molecule)
- NRGN (neurogranin)
- POPDC2 (popeye domain cAMP effector 2)
- CATSPERT (catsper channel auxiliary subunit tau)
- TPTE (transmembrane phosphatase with tensin homology)
- OPN1SW (opsin 1, short wave sensitive)
- GLRA1 (glycine receptor alpha 1)
- HSPA1L (heat shock protein family A (Hsp70) member 1 like)
- ACER1 (alkaline ceramidase 1)
- CDH17 (cadherin 17)
- VSTM1 (V-set and transmembrane domain containing 1)
- LIPT2-AS1 (LIPT2 antisense RNA 1)
- SHISA8 (shisa family member 8)
- CBLIF (cobalamin binding intrinsic factor)
- BHMT (betaine--homocysteine S-methyltransferase)
- KLHDC8A (kelch domain containing 8A)
- SMIM47 (small integral membrane protein 47)
- FLRT3 (fibronectin leucine rich transmembrane protein 3)
- CSDC2 (cold shock domain containing C2)
- ALDOB (aldolase, fructose-bisphosphate B)
- KIF6 (kinesin family member 6)
- ZNF75A (zinc finger protein 75A)
- IRF9 (interferon regulatory factor 9)
- ANKDD1B (ankyrin repeat and death domain containing 1B)
- UTP4 (UTP4 small subunit processome component)
- FGFR3 (fibroblast growth factor receptor 3)
- OGFOD1 (2-oxoglutarate and iron dependent oxygenase domain containing 1)
- H4C3 (H4 clustered histone 3)
- ZNF490 (zinc finger protein 490)
- EDNRA (endothelin receptor type A)
- CREG2 (cellular repressor of E1A stimulated genes 2)
- TXNIP (thioredoxin interacting protein)
- FIRRM (FIGNL1 interacting regulator of recombination and mitosis)
- CELF1 (CUGBP Elav-like family member 1)
- STX12 (syntaxin 12)
- CYP4V2 (cytochrome P450 family 4 subfamily V member 2)
- NAIF1 (nuclear apoptosis inducing factor 1)
- PPFIA3 (PPFI scaffold protein A3)
- SECISBP2L (SECIS binding protein 2 like)
- RBFOX3 (RNA binding fox-1 homolog 3)
- MYO1B (myosin IB)
- EBAG9 (estrogen receptor binding site associated antigen 9)
- ABLIM2 (actin binding LIM protein family member 2)
- GABPA (GA binding protein transcription factor subunit alpha)
- HPCAL4 (hippocalcin like 4)
- ENO3 (enolase 3)
- STAMBP (STAM binding protein)
- IRF2BP2 (interferon regulatory factor 2 binding protein 2)
- KCTD5 (potassium channel tetramerization domain containing 5)
- TFG (trafficking from ER to golgi regulator)
- VAMP4 (vesicle associated membrane protein 4)
- MRPL34 (mitochondrial ribosomal protein L34)
- GRK5 (G protein-coupled receptor kinase 5)
- TIMM8B (translocase of inner mitochondrial membrane 8 homolog B)
- ZNF595 (zinc finger protein 595)
- CTSH (cathepsin H)
- NBPF1 (NBPF member 1)
- EHMT2 (euchromatic histone lysine methyltransferase 2)
- AMPH (amphiphysin)
- LEMD3 (LEM domain containing 3)
- MEIOB (meiosis specific with OB-fold)
- SLCO1B1 (solute carrier organic anion transporter family member 1B1)
- TRIM52 (tripartite motif containing 52)
- CLDN19 (claudin 19)
- SPATA32 (spermatogenesis associated 32)
- DNAJB7 (DnaJ heat shock protein family (Hsp40) member B7)
- VDR (vitamin D receptor)
- ZCCHC10 (zinc finger CCHC-type containing 10)
- FHAD1 (forkhead associated phosphopeptide binding domain 1)
- CCNB2 (cyclin B2)
- HPCAL1 (hippocalcin like 1)
- PIK3AP1 (phosphoinositide-3-kinase adaptor protein 1)
- PCYT1B (phosphate cytidylyltransferase 1B, choline)
- MAPK7 (mitogen-activated protein kinase 7)
- NOCT (nocturnin)
- KALRN (kalirin RhoGEF kinase)
- PANK3 (pantothenate kinase 3)
- MCUR1 (mitochondrial calcium uniporter regulator 1)
- GPATCH11 (G-patch domain containing 11)
- TRIM2 (tripartite motif containing 2)
- CCNJL (cyclin J like)
- NFKBIZ (NFKB inhibitor zeta)
- SRSF7 (serine and arginine rich splicing factor 7)
- PLPPR3 (phospholipid phosphatase related 3)
- CA8 (carbonic anhydrase 8 (inactive))
- NCOA2 (nuclear receptor coactivator 2)
- STPG4 (sperm-tail PG-rich repeat containing 4)
- CDH15 (cadherin 15)
- NME5 (NME/NM23 family member 5)
- ABI1 (abl interactor 1)
- SLC29A1 (solute carrier family 29 member 1 (Augustine blood group))
- NTF3 (neurotrophin 3)
- GNB1 (G protein subunit beta 1)
- CACNA2D2 (calcium voltage-gated channel auxiliary subunit alpha2delta 2)
- TSPAN12 (tetraspanin 12)
- MUTYH (mutY DNA glycosylase)
- SGK1 (serum/glucocorticoid regulated kinase 1)
- ZNF33A (zinc finger protein 33A)
- PRKAR1A (protein kinase cAMP-dependent type I regulatory subunit alpha)
- ERO1B (endoplasmic reticulum oxidoreductase 1 beta)
- PHF19 (PHD finger protein 19)
- B3GAT3 (beta-1,3-glucuronyltransferase 3)
